Cholecalciferol-8 mg/kg in CMC-Rat-Liver-5d
Rattus norvegicus, Enrichr library DrugMatrix

Set type: genes differentially expressed in rat or human cells and tissues after a compound
Resource: https://ntp.niehs.nih.gov/drugmatrix/

Up-regulated or higher (309):
A2m, Aadac, Acaa1b, Acadvl, Acox2, Acsl4, Adh1c, Auh, Agpat2, Ahcy, Aif1, Akr1c14, Akt1, Alcam, Aldh6a1, Ang, Ankrd13c, Apcs, Apoa1, Apoa2, Apoa5, Arap1, Arhgef3, As3mt, Asgr1,
Asgr2, Atp1b1, Atp5mc3, Atp5mf, Azgp1, Babam2, Bola1, Btg2, Bud31, C13h1orf115, C1qa, C1qb, C1qc, C1s, C2, C3, C4bpa, C4bpb, C5l1, Ca5a, Ccdc126, Ccl5, Ccl6, Cd302, Cd74,
Cdc50a, Cdh1, Cdo1, Cept1, Ces1e, Cfi, Chac1, Chchd3, Chmp5, Churc1, Clec4a3, Clk4, Clta, Cnppd1, Cops4, Coq9, Cox7a2l, Cox7b, Cp, Cpb2, Ctla2a, Ctsl, Cxcl1, Cxxc5, Cyb5a,
Cyp2a2, Cyp2e1, Dcxr, Decr1, Dlc1, Dram2, Echdc2, Eef1b2, Eif3h, Erlin1, Esd, Etf1, Etfb, Ets2, F10, F5, Fabp1, Fabp7, Fahd2a, Fbxo9, Fcgrt, Fcna, Fetub, Fgb, Fmo5,
Fos, Ftcd, Fyttd1, G0s2, Gc, Gchfr, Glul, Glyatl2, Gmfg, Gngt2, Gnmt, Gpnmb, Gpr21, Grpel1, Gsap, Gsta3, Hacl1, Hdip1, Hebp1, Hexa, Hmga2, Hmgn1, Hnrnpk, Hnrnpm, Hp,
Hprt1, Hspa8, Id2, Idi1, Ier2, Igfbp2, Irf7, Itih3, Itih4, Kank1, Klkb1, Kmo, Lamp1, Lamtor2, Lcn2, Lgals3bp, Lmbrd1, LOC100910973, LOC366772, LOC679725, LOC690768, Lsr, Ltap1, Mat1a, Mbl1,
Mgst1, Mphosph8, Mrpl11, Mrpl43, Mrps35, Msl2, Mst1, Mtarc2, Mtx2, Mxd4, Ndfip1, Ndufa5, Ndufv2, Net1, Nit2, Nlgn2, Nme2, Nob1, Nop53, Npc2, Nqo1, Nrbp2, Nsa2, Nupr1, Oaf,
Oas1k, Orm1, Os9, Osgin1, Ostf1, Pabir1, Pacc1, Pbld1, Pccb, Pcolce, Pdcd2, Pdia5, Pgcka1, Phb2, Pkdcc, Plaat3, Plac8, Plbd1, Plbd2, Plpp3, Pon2, Popdc2, Ppp1r3c, Prkd3, Proc,
Prodh1, Prodh2, Psma2, Psma5, Psma6, Psmb10, Psmb4, Psme2, Ptpn18, Pts, Pxmp2, Rab11a, Rab17, Rab29, Rab5if, Rbbp7, Rbis, Rbp1, Rcl1, Retsat, RGD1309362, RGD1564906, Rida, Rnaset2, Rnd2,
Rnf128, Rnf130, Rpl10a, Rpl23, Rpl32, Rpl35a, Rps10, Rps11, Rps15, Rps17, Rps19, Rps20, Rps3a, Rps5, Rps6, Rps7-ps20, Rps8, Rpsa, RT1-DMb, S100a4, Scarb1, Sdc2, Sdf4, Sds, Selenof,
Selenow, Serpina10, Serpina11, Serpina7, Serping1, Slc25a25, Slc38a3, Slc40a1, Slco2b1, Smim26, Smpdl3a, Snrnp25, Snrpel1, Son, Spp2, Srd5a1, St3gal6, Stap2, Stard10, Stat3, Sub1, Sult1a1, Sult1e1, Sult2a1, Tbca,
Tfam, Tgoln2, Timm10, Tm4sf4, Tmem11, Tmem176a, Tmem183a, Tmem256, Tnfsf12, Tpt1, Trpm7, Tspan12, Txn1, Txndc15, Tyrobp, Uba2, Ugp2, Upb1, Uqcrh, Use1, Usp18, Uxt, Vdac3, Vegfa, Vtn,
Washc3, Wbp11, Wbp1l, Xylb, Zc3h15-ps3, Zeb1, Zfand6, Zfp36l1, Zfp598

Down-regulated or lower (291):
Cycs, Snx3, Plin3, Aldh3a2, Araf, Cyp2c6, Uqcc2, Tmbim6, Nudt4, Nr0b2, Gstt3, Tent2, Dnajc15, P4hb, Slc6a13, Ldha, Naxe, Uqcrc2, Enpp2, Taldo1, RGD1563521, Mpst, Isca2, Sephs2, Serpina3m,
Eef2, Slc22a7, Rpl6, Tmed2, Cyp2c22, Grhpr, Serpina3c, Csad, Cdc42, Ephx2, Otc, Pgrmc2, Depp1, Phlda3, Tubb4b, Cyp2c11, Rarres2, Dpys, Cbs, Inmt, Hbs1l, Ncln, Herpud1, Lrpap1, Hsd3b7,
Lage3, Acly, Plg, Lcat, Mrps11, Mrpl16, Napa, C9, Gadd45gip1, Pecr, Tsku, Cyp3a18, Secisbp2l, Crem, Mrps24, Zfp354a, Gbe1, Selenbp1, Ccdc167, Ifrd1, S100a16, LOC100125365, Smad5, Mpc1, Abi1,
Serp1, Psmc4, Me1, Ppa1, Mgat4b, Plcg1, Mrps5, Atg101, Gck, Selenop, Cisd3, Atp5f1d, Abhd8, Hspa5, Copb2, Mrps16, Gars1, Acadl, Canx, Nptxr, Ldhd, Ugt2b15, Cops9, Spcs3, Mrps25,
G6pc1, H1f0, Hspe1, LOC498277, Pgap6, Cideb, Smpd1, Adra2b, Sdhb, Gnpnat1, Enpep, Slc39a4, RGD1565889, Prdx4, Sdcbp, Sert1, Bckdhb, Ldhal1, Vmp1, Creld2, Ces1c, Parp16, Prdx1, Tmem97, LOC120101643,
Cyp3a23-3a1, Rexo2, Rdh16, Sumo3, Pck1, Ugdh, Serpini2, Pgam1, Yipf1, Mif, Ppdpf, Amfr, Cpq, Msmo1, Pfkfb1, Snw1, Psmd3, Map2k5, Slc10a1, Tram1, Acads, Pon1, Cdkn1a, Pklr, Eif5,
Pgk1, Immt, Tmed7, Adipor2, Dsp, Nubp1, Cisd1, Dio1, Suclg1, Acaa2, Khk, Coa5, Abcc2, Sc5d, Fads1, Dstn, Isyna1, Pemt, LOC685548, Nsdhl, Nrep, Ubqln1, Gadd45a, Shmt2, Erp29,
LOC302085, Acox1, Acadm, Srsf11, Lman1, Hadh, Bsg, Prph, Hadhb, Pgrmc1, Crot, Ppp1ca, Serf2, CES5, ARD1, Hrg, Sod1, Pmvk, Abcb11, Glod5, Tmem205, Pcbp1, Kynu, Pitpnb, SULT1C1,
Rpl39, Tcp1, Acsl1, Apoc1, Pttg1ip, Cyp7a1, Ctsc, Crym, Tspan31, Cyp51, Cox5a, Bkgd, Cope, Alb, Puf60, Mvd, Hao2, Gckr, Fasn, Gclc, Gstm1, Cyp1a2, Tat, Uso1, Pdlim1,
Arhgef19, Csrp1, Slco1a1, Trap1, Gnb1, Lamp2, Vps51, Manf, Tln2, Acta2, Ca3, Timm8a1, Pc, Agxt2, Fmo1, Copa, Hsd17b6, Fth1, Mrfap1, Sparc, Ddc, Insig2, Fkbp11, Rpl10, Ephx1,
Slc22a1, Flna, Sdf2l1, Akr1a1, Smim14, Ccdc47, Msrb1, Ssr2, Rdh11, Serpina3n, Klc1, Atp5mc1, Cyp4f6, Cavin3, Echs1, Comt, RGD1565157, Slc22a18, Ehhadh, Acp2, Fads2, Tst, Enc1, Creg1, Clpx,
Urod, Tsc22d1, Rnase4, Vkorc1, Slc25a20, Ndufa3, Alas2, Stac3, Stmn1, Park7, Slc27a2, Gamt, Gsta2, Akr7a3, Cth, Apoe
